Ddx5-Deficient Affect Decision Complexes GSE76824 1
Mus musculus, Enrichr library RNAseq Automatic GEO Signatures Mouse

Study: GSE76824
Set type: genes differentially expressed between conditions of a GEO RNA-seq study

Up-regulated or higher (250):
Nudt12, Liph, Cpt1a, Pml, Pom121, Mmaa, Klhl42, Alg8, Hmg20a, Top2a, Mcm8, Zfp839, Hdhd3, Snhg11, Hspbap1, Gse1, Ccnf, Dlgap5, Abraxas1, Adrb3, Spc25, Fam13a, Rad9b, Pank1, A4galt,
Gen1, Atp2b2, Ankrd49, Ssh2, Prrt3, Fut2b, Nefh, Trim68, Adat1, Cnnm3, Klk15, Cldn18, Wipf3, Ddx17, Adnp, Mobp, Mtrfr, Ceacam20, Ccdc14, Gm21060, Trpa1, Gm2381, Zfp811, Dusp9, Stra8,
Gm14391, Agrn, Gm28557, Cenpf, Lancl1, 9430015G10Rik, Zfp781a, Cd22, Ksr1, Fkbp6, Oma1, Draxin, Rhox5, Neurod1, Gm17655, Prc1, Casp14, Rbm44, Map3k6, Mov10l1, Traf3ip2, Cyb5rl, Kit, Knl1, Rpp25l,
Mmut, Caskin2, Ptgfrn, Spats1, Dgkq, Gm28043, Ccdc66, Ankrd31, Ryr3, Usp40, Mettl8, Mab21l3, Ccdc77, Ptpn20, Ankle1, Ndufaf1, Apobec2, Akr1b10, Camsap3, Slc4a8, Gm10033, Proser3, Trmt1l, Dtd2, Mtcl2,
Myom2, Rccd1, Spock1, Tert, Acad12, Rai1, Ogt, Gm14288, Dnaaf1, Sipa1l3, Gca, Riox2, Cd300lf, Zfand1, Pdzd2, Sez6, Mthfsd, Kif24, Kif14, C330018D20Rik, Tex101, Dcaf6, Cnga3, Parp11, Abca13,
Ddx11, Pla2g4b, Arhgef18, Mterf1a, Grm4, Nfam1, Prkdc, Chst3, Zpbp, Svop, Dnai1, Pwwp3a, Cox6b2, Sall1, Ago1, Zfp661, Tmem181b-ps, Cdca2, Xpnpep3, Rimbp3, Lig3, Zkscan2, Kcp, Pirt, Pramel12,
Fbxo48, Cep295, Pipox, Homez, Piwil2, Mki67, Iglv3, Cxcl15, Zfp493, Usp26, Zcwpw1, Lonrf2, Naa11, Zan, Aurkb, Zfp41, Hjurp, Senp8, C4b, Nav2, Ppa2, Zbtb7c, Ddx4, Zfp287, Ptpdc1,
Qtgal, Ubox5, GM43337, Igdcc4, Sycp2, Sack1d, Tuba3b, 1700001J11Rik, Tmc3, Got1l1, Pramel1, Tdrkh, Slc25a31, 5830417I10Rik, Rmi1, Prr19, Tex11, Lpin1, AC149090.1, Prmt8, Gemin4, Zfp518b, Ttll10, Masp2, Ahdc1,
Taco1, Man2a1, Hip1, Galm, Tmem181a, AU019823, Mtx3, Ttll6, Pskh1, Btn2a2, Tmem191, Clcn1, Fam120c, Zfp1006, Wscd2, Ercc6, Zfp999, Col9a2, Szt2, Map9, Rundc3a, Gimap9, Chrnb4, Ppcdc, Dnhd1,
Gpat2, Rnf213, Nlrp12, Ctif, Gm3194, Ccdc150, Tph2, Gm3373, Polr1has, Magohb, Dynll2, Ckap2, Cand2, RP23-316L10.2, Fam81a, Celf5, Steap3, Phf11d, Zfp111, Tefm, RP24-370L8.11, Rnf17, Zfp612, Ppargc1b, BC030867

Down-regulated or lower (250):
H1f2, Col4a5, Anxa2, H2-D1, Pmp22, Col3a1, Cnn1, Lrrc32, Sec24d, Rps20, Cav1, Bgn, Rcn3, S100a10, Fzd5, F2rl1, Timp2, Sema3c, Mrpl20, Fbln2, Tpt1, Actg2, Serpinh1, Itga7, Rpl38,
Fam107b, Aspn, Reep5, B3gnt7, Junb, Slc30a1, Rtn4, Selenok, Gpr50, Qsox1, Shisa5, C1qtnf3, Tm4sf1, Rps21, Plaur, Igf2, Ogn, Copb2, Penk, Dusp4, Zfp503, Gm7336, Lamp2, Sdf2, Gm6611,
Tgfb2, Npy, Wnt9a, Anxa7, Npdc1, Tex264, Ypel5, Gabarap, Emc7, Capn2, Anxa1, Spcs1, Bdnf, Ccdc121, Ehd2, Csrp1, Hsd17b12, Phlda1, Slc35e4, Fat4, Itga11, Lyz2, Timp1, Stx3, Gm15772,
Mxra8, Fosl2, Lats1, Lama2, Axin2, Rpl41, Cox6a1, Serp1, F3, Fnip1, Cpeb4, Lgals1, Dnah8, Tsc1, Hint1, Tollip, Pnrc1, Ccdc80, C130074G19Rik, Irx1, Thy1, Lgr4, Ptgs2, Atp6v0b, Irs2,
Pcdhac2, Col5a2, Col6a3, Tnfrsf23, Dpt, Cacna1g, Slc30a3, Gm10177, Col1a2, Fam114a1, Loxl1, Sec61g, Axl, Rpl36a-ps2, Mark1, Btg1, Col8a1, Rbm3, Ccnb2, Emc6, H4c18, Dusp18, Prelp, Elovl1, Lgals9,
Cd63, Morf4l2, Efemp1, Il13ra1, Ppp1r15a, Sat1, Hoxc8, Efemp2, Entrep1, Col6a1, Klhl13, Sp5, Cavin2, Urm1, Apoe, AA986860, Pdia5, Ppic, Loxl2, Bex1, Chd3, Klrg2, Ndel1, Gm4294, Pip4k2c,
Tiparp, Higd2a, Htra3, App, S100a6, Oser1, Acta2, Tagln, B2m, Rpl11, Prnp, Tmem39a, Postn, Gnas, Sqstm1, H13, Atp5f1e, Nbl1, Fstl1, Tgfb3, Cxcl14, Dusp5, Grsf1, Nrp2, Crebrf,
Lbh, Serpine1, Gsn, Lox, Gas1, Fbn1, Rps29, Rps27, H1f0, Tmem98, Aebp1, Cirbp, Mcub, Socs2, Cuta, Dipk2a, P3h4, Riok3, Osr2, Ctsd, Ext2, Cd24a, Ctsl, Ctsa, Col12a1,
Col5a1, Rhbdf1, Anxa5, Ecm1, Klf4, Eif1, Tob2, Loxl3, Col10a1, Colec12, Lgals3, Fbxl3, Timp3, Uap1l1, Lman2, Gldc, Ddah1, Gm13394, Tnc, Thbs1, Zfp36, Runx1, B3gnt9, Zfp655, Fbxo33,
Zfp703, Rhoc, Ctsb, Tcim, Topors, Col1a1, Prss23, Itm2b, Tnn, Dkk3, Plat, Npc2, Tmsb4x, Cd109, Litaf, Selenom, Tppp3, Ccnl1, Glipr2, Grina, Cd248, Clptm1, Adamts5, Adamts1, Yipf4
